Gene set: Cysteamine (hydrochloride)_AsPC-1
Species: Homo sapiens
Database: Harmonizome dataset Tahoe Therapeutics Tahoe 100M Perturbation Atlas
Description: Cysteamine (hydrochloride) perturbation in AsPC-1 cell line (Tahoe Therapeutics)
Set type: drug perturbation
Association: gene-drug perturbation associations by differential expression of gene following drug perturbation
Measurement: gene expression by RNA-seq

Increased expression (100):
SMURF1 DHRS9 EGFR ITGA2 LAMB3 SACK1A MAP4K4 ZSWIM6 FLNB EFNA5 EXT1 ABTB3 TGM2 DOCK5 PPARD ASAP2 HMGA2 THSD4 GBE1 FMNL2 ARPC1B GREB1L MBOAT2 CLMP HIVEP2
MCL1 RASAL2 ASAP1 MPRIP CHST11 PITPNC1 ATP2B4 IMMP2L TRRAP GRB10 ATP2B1 PMM2 BMP6 HERC4 MAML2 SLC35F3 RALGPS2 LPP ABL2 DDX60L PSD3 NDRG1 SVIL APLP2 HSP90AA1
PARD3 AKAP13 SMAD3 HDAC9 KIRREL1 EFNB2 ZHX2 INPP4B TRIO PIP4K2A INTS6 NRIP1 GULP1 SIPA1L1 PTK2 APBB2 ZBTB20 FUT8 GPRC5A FER CD44 KLK10 RUNX1 SKAP2 CALM2
TM4SF1 SRGAP1 ASPH AHRR LAMC2 ZCCHC7 OGDH MAP3K20 F3 ERGIC1 TRIP12 PTPN12 DIAPH2 NFAT5 HIPK2 ETS1 TGFA AK1 MSN ZFAND3 SAMD4A VTI1A TXNIP RABGEF1 UBE2E2

Decreased expression (100):
IGFBP3 FTH1 MUC17 TMSB10 ARL6IP1 PTPRR PABPC1 VIM LMTK2 EPS8 HSP90B1 VCL ERO1A HSPA5 YWHAZ SLC20A1 PTMA ITGA6 EMP1 NEK7 FOSL1 ITGB1 RTN4 CDH17 RAD21
GAPDH DSG2 PLAUR LMO7 ITGB4 ADAM9 LDHA S100A4 FGD4 MYO6 NCOA3 EPCAM S100A10 RHPN2 OGA RBM39 LOC112694756 TMEM41B ANLN TUFT1 KCMF1 EIF1 PERP AKAP12 CD2AP
ADAM17 ARHGAP42 LPGAT1 MYOF TAX1BP1 ZNF292 PON2 CDC42SE2 GARS1 VCAN CCNL1 FOXO3 DSTN HIBADH MKI67 RBM25 TOP1 UACA RHEB ARHGAP29 PPP2R2A SREK1 CD164 BHLHE40 NAMPT
UBC HMGCS1 ANKRD10 MATR3 RSRC2 AHNAK PTTG1IP PNISR LYZ TNFRSF10B OSBPL3 GPCPD1 COL17A1 MAP3K2 TPM4 OPTN S100A6 LUC7L2 NACA KRT18 KMT2E STAG2 B4GALT5 PDIA3 APAF1
